Organism: Mus musculus
Source: Enrichr library TF-LOF Expression from GEO
Set type: genes differentially expressed after knockdown, knockout, mutation or overexpression of the named gene
Resource: http://www.ncbi.nlm.nih.gov/geo/

Up-regulated or higher (495):
Gnrhr, Ppm1e, Spmip3, Arnt2, Itgal, Ikzf2, 4930422C21Rik, Ckap4, Zfyve19, BE982890, 1700006J14Rik, Msh2, Phgdh, Acy1, Grhpr, Kif11, Tmem200c, C1qbp, BB125985, AA407331, Snhg4, 4921518B13Rik, Cdk6, Acsl6, BG066925,
Sptlc1, Dut, Pole2, Dclre1b, Tk1, Rnaseh1, 2810427A07Rik, Stc2, Mcm7, B4galnt1, 4931430N09Rik, Snrpa1, Pdzph1, Gm9754, Slk, Lipg, Gemin8, Chchd5, Tipin, Hectd3, Nup205, Dpep1, Dnmt1, BB477614, D13Ertd787e,
Pstpip2, Zbtb7b, Spin4, Vmn2r-ps129, Ttk, Tspyl3, Kctd13, Rassf1, Caps2, Cpsf3, Kif6, Aurkb, 4833421K07Rik, Mettl8, Mix23, BB341785, Rbmxl1, BI738328, BB494559, Zfp608, Rbfox3, Cdc6, AA409587, Ncf1, Asf1b,
Helb, 1700034H15Rik, BB479785, Treml4, BB332816, Cdk5r1, Parp2, Cit, C130050O18Rik, Krtap4-2, Fam117a, Taf1d, Dctd, Ccdc80, Tbpl1, Rbmx, Gm5914, Stpg4, Sipa1l1, Brca1, Nup43, Chek1, Oard1, Igf1r, Cmtm7,
Trmt13, Rgs19, Dyrk1b, 5830407P18Rik, BB503322, Uri1, LOC100048884, Rpl3, U2surp, Eefsec, Tfap4, Nrcam, St8sia3, LOC100505087, Slc16a3, AW543723, Tubg1, Nudt21, Gpr174, Ska2, Trgv4, Nup160, Sub1, BB520649, Auh,
Mrm1, Zfp141, AV237475, Mdrl, Haus2, Pdlim5, Snapc3, Ldhb, Ncaph, Arhgap15, Kcmf1, Usp36, Plag1, Sin3a, Usp11, Zfp935, Nif3l1, Rnf169, Tnfrsf19, Impdh2, Med4, Rpa2, Adk, Pgk1, Pkn1,
C430049A07Rik, Tm6sf1, Rnf130, Ncapg, Cand1, Rfx5, Shmt2, Gna12, 6430553K19Rik, Exosc8, AB124611, Rundc3b, Marf1, Il4i1b, Klrd1, Rbbp7, Tcf25, 4930453L07Rik, BG976607, Slc45a2, Eml6, BC006659, Agfg2, Spaca7, Foxj3,
Shq1, Amz2, Vps13d, BC022960, Hecw2, AI415636, Dcaf1, Ctse, Kif2c, BE993038, Shroom1, BM124348, Trhr, Cnot2, Myo5b, Tnxb, Trim27, Il18rap, Fam107b, Myb, Ttc21b, BG071664, Tamm41, Bub1b, Jade1,
Ccdc137, 1456448_AT, Aldh18a1, Cyp2d12, Knstrn, Nmt1, Mipol1, Prps2, Slc7a1, Aqp11, BB468437, Isy1, Kif22, Crnde, Socs1, Cdca4, Mical1, Zfp865, Pcid2, Tfam, Mrnip, BG072151, Crat, Arhgap17, Eda2r,
1810015A16Rik, Trp73, Cep72, AW541149, Cwf19l2, Neil3, Cc2d2b, Nr3c1, Cytip, Acaa2, Sfrp2, Pck2, Rsad1, Mybpc1, 9430027B09Rik, BB199857, Stmn1, Psma8, Pvt1, 6330575P09RIK, Dip2b, Timeless, Orc3, Dnm1l, Adnp2,
1700052I22Rik, 1110038B12Rik, Foxp1, Xrcc4, Prol1, Rmnd1, Cenpi, 4933402J07Rik, Il3ra, C130051F05Rik, BB152956, Tacc3, Cd300a, Rcor3, R74862, Pmm1, Pdxk, Epha4, Asrgl1, Rnf26, Ticam1, Ipo5, Pygo1, Pcsk5, Srms,
Csnk1d, Atoh1, Rpl13a, Kdm2b, Rnaseh2a, Cfap53, Plekha7, Tspan5, Bok, Dbr1, Atad5, Ankrd11, BB472451, Osgepl1, BG070101, Flot2, Mettl22, Tmub1, Mirlet7d, AV352179, Mbnl3, Oxnad1, Baiap2l1, Pabpc4, 2610201A13Rik,
Snrpg, Cbx5, Nudcd2, Abcc8, Rad51, D9Ertd306e, Rwdd2a, Gpi1, Ftsj1, Cntrl, Swt1, AW742677, AI314831, Ncaph2, Smurf1, BI134892, Aak1, 4930579K19Rik, Rbx1, AV307016, Nol11, AV281260, Palm, Ska1, BM238730,
Knop1, Xpot, Pomk, Rpl5, Cdt1, Prim1, Dzip3, 1700120K04Rik, Zfp711, Farsa, Pxn, Ccl28, BG068811, BB254163, BG070409, Wdr87, Bzw2, Tfdp1, Tmem60, Atat1, Ankrd24, Supv3l1, BB040234, Prrg1, Pced1b,
Rec114, Rasl11a, Kpna3, Rrp1b, Slc29a2, Lmf1, 5730405N03Rik, Slc19a1, Ckap2, Ntaq1, Dock4, Ccny, Slbp, Gm17762, Prtn3, Zfyve27, Scaf4, C920008N22Rik, BB078011, Slc10a6, Trip6, Suz12, Sephs1, Rps3, Taf4b,
Pnn, Pclaf, 0610040B10Rik, Cenpk, Samhd1, Parp3, Slc10a1, BB799477, BC002059, Septin8, Eif4b, Nuf2, Gm19710, Tmem215, BB453954, Igh-VJ558, Npm1, Wwox, 2900011F02Rik, Hic2, Trim11, Meiob, Pimreg, Ociad1, BC037034,
Rpl31, BB641320, Phip, Rps17, AI467657, Oxa1l, Vmn1r46, Nfatc2, Slc22a6, Mcm10, Wdr33, Gphn, Gigyf2, BE948370, Cks1b, Ndc80, Tc2n, Il7, AU040352, BG076204, Nmral1, 4933403L11Rik, Smgc, Mad2l1, 1110059E24Rik,
Necab3, 4933406P04Rik, Plekha4, Sars1, Nup37, Sh3tc2, BB452598, Unc13a, Lgals4, Farsb, Slc7a5, BG072149, Cryga, Esco2, Krt72, 2810421E14RIK, Slc1a5, Ucma, Smc2, Elf4, Sh2d2a, Rad21, Pcdh7, Cox15, BB408240,
Taf15, Gm36723, Ncapd2, Cdc20, BM122502, Irf2bp2, Vrk1, Tmco5b, BB236558, Cd80, BQ174864, C2cd5, Igfbpl1, Gm8096, Siah1a, Rab5b, Arap3, BM240056, BB167055, Cdca7, 6030458C11Rik, Ubox5, Dusp28, Nup62, Kctd14,
Perp, Hddc2, Pbk, Gins3, Jmy, 5830407E08Rik, Btf3l4, Aarsd1, Sema4f, Galk1, BB538688, Sgo1, Kdm7a, LOC100505168, Sbsn, Zfas1, Nop16, Cntnap1, C78505, Ubr2

Down-regulated or lower (545):
Slc25a3 Far1 Prxl2a Dnajb1 Fnbp1l C1galt1c1 Usp13 Pnpo Elovl2 Hook2 Cds2 Jkamp Irgm1 Txndc17 BG066969 AU041975 Zyx BG071428 Rtn1 Ripk4 AI465300 Stt3a Ccnc Erap1 Traf3
Dnajc10 Vps33a Ctdspl Sumf1 Bcat2 Fam221b Zscan22 Dera Arhgef12 Acbd3 Tmem192 Cul4b Septin5 Marveld2 Ppp2r5c Arl5b Macir Lamb2 D5Ertd301e Elovl1 2410004B18Rik Pik3r4 Dnajc27 Gmpr Cnnm4
BE948993 Hspa4l Kbtbd7 Lrba Slc25a46 Myzap Il6ra Vmn1r30 Lrrc14 Ints8 Myo1e Pcnx1 Actb Dync1li2 Dpy19l3 Lman2 Adra2a BB667751 Ift70b Dag1 Tmem214 Opa3 Ado Edem3 Apela
Kank2 Ltbp1 Tmem237 Eif5a Cherp Itgb3 Pde1c Mmp14 Nfe2l2 Sardh Pcyox1l AV336852 Cldn34d Hspb8 Mier3 Gclc Mcoln1 AV316207 Itpkc Zfand2a Tes Hivep2 Mapk6 Ccdc71l Senp2
Purb Sypl1 Per1 B3galt6 AI845619 Saa3 Plg LHFP Lrfn4 BG073921 Ubl5 Zfp672 Polr2a Gmppb Cltb Mettl4 Rnf220 4933436I20Rik Lpp Iqgap2 Med19 Osbpl11 D16Ertd472e Acer3 Vwa3a
Ttll1 Gsta13 Cdadc1 Tnpo2 Snx30 Macrod2 Pole4 Pagr1a Tspan13 Nedd9 Rdh10 Gm5526 Myo7a Elmo3 Slc30a5 Syk Gm19980 Spen LOC100503214 Trim12a Ccdc43 Dlg1 Tada3 Noc3l Actg1
Gp1ba Brwd3 Kcnf1 AV323048 Anapc1 Tbc1d30 Ids 6230424C14Rik Tpm4 Mylk AV304014 Rpl13 Krt222 AI847963 Hdac5 Ap1s2 Zc3h12c Rgma Veph1 Mgmt Vps13a Ceacam1 Thsd7a Hpgd Mef2c
Atp6v1h Peds1 Abhd12 Prkab2 Ppp2r1b Nol4l Kdr Gbp6 Rbm4 Katnbl1 Alg1 Tnp1 Shisa3 Rcbtb2 Mrpl38 Lpgat1 BE987325 BC094435 Pofut2 Apc Dph5 5730410E19RIK B130021B11Rik Ift22 Cela3b
4930581F22Rik Nxnl1 Il6st Nr2f6 Tmsb10 Ptk2 Tbc1d13 Atp2a2 Dok7 Samd9l Mmgt1 Itga4 Arl8b Tanc1 Tmem25 Dnaaf9 Ddx3x Hsph1 Atp8a1 Rai14 B230204H03Rik Rbm25 Prdx1 Nucks1 Actr1b
Btrc Dipk2a Chmp1b Fhip2a Slc30a7 Ptgfr Usp18 Wsb2 Efr3a Slc9a9 Slc6a3 Ube2d1 Krt42 Gpsm1 Lpcat1 Rnpc3 Grem1 Pcdhac2 Ikbip Gm8894 Dgkb Tpm1 Atp6v1b2 Fyttd1 Usp38
Sema6d Sgpp1 Cnot6 Fndc7 Tdrd7 Slc39a6 Tm7sf3 Ifi35 Tm9sf2 BG067064 Snx6 Tgoln1 Ola1 Zfp341 Parm1 Fbxo4 3110045C21Rik Hycc2 Rsad2 Sqstm1 Ccnd2 Kap Mpped1 BB265352 Gsta4
4930572C08Rik Msantd4 Gm6277 Syvn1 Cyria Gmfg Als2 St3gal2 Paqr9 Tmtc3 Map7d2 BE994019 Ccar1 Narf Tbl2 Pip4p2 Prr12 Add2 Tjap1 Samd4b Ndn Klf7 LOC100503923 Tek Creb3
Hif1a AI481757 Kras Tspan6 BM199768 Asb7 Chordc1 Plscr2 BB202672 Lancl2 Adra1a Dnmt3a Rem1 Bcl9 Dync1h1 Ppia Trim44 Cubn AK018038 Plxna2 BB485470 Col12a1 Ttyh3 Eif4g2 Sde2
Itgav Smim10l1 Enpp4 Tbx2 Svs5 Acaa1a Atp1b1 AI503516 Plpp3 Cd93 C030041B07Rik Washc5 AK017255 Fam219a Oxct1 9430002A10Rik Gna13 Cpeb1 Camk2n1 AA420337 2610203C22Rik BB201852 Tax1bp3 Eci3 Mphosph9
Cul3 Mef2a Rasa1 Casd1 Rorb Oip5os1 Rnf14 Opcml Luc7l2 Xirp1 Per2 BB548602 Dstn 1110059G02Rik Degs1 Sgms1 Asap2 Ppp2r5e Axin2 Pigm Pde12 Fam50a Sdc2 Rab21 Sertm1
Yae1d1 Itgb2l Intu Abcb4 Per3 Mfsd11 Slc14a1 Trim3 Gm16489 Adamts3 Lratd1 Sh3rf1 Galnt4 Majin E130112B07Rik Ubqln2 Fnip1 Dusp10 Taok1 Meaf6 Gm10658 Aimp2 Rcan2 Tlcd4 Mfsd12
Mydgf Abcb10 Mindy2 Pnpla2 Asph Usp32 Tfrc Exoc8 Selenoi Sbf2 Nudt4 Cyp3a41b Sacs Sort1 Ptgfrn Stx18 Gsto1 Armcx6 Gask1b Clcn5 Eny2 Ezr 4930505O19Rik Impact Actl6a
Pgrmc1 Mast4 Cldn25 Ppbp Stau1 Apbb2 Lnpk Ascc3 Rab32 Tmem41b Ca13 AI551284 Tmed7 C3ar1 Uggt1 Gpr107 Anxa8 Atp6v1c1 1700007F19Rik Atp6v0c Akap9 Tor1aip2 Slc67a2 Dnajc3 Cacul1
Fam107a Dot1l Ccn1 Rc3h2 Snx7 Txndc11 Agpat3 D5Ertd579e Rock2 Ubc Flna Trp53inp2 6330403N20Rik Syne2 Txndc15 Peli1 Rab11fip4 1810012K16Rik Calr Fhod1 Crebbp Clec3b Prpf40a Sack1g Raver1
Dnaja1 Zdhhc7 Cd300lg Adam23 Gpm6b Fbln1 BI901592 B4galnt2 Gm9484 Lamc1 Cavin2 Samd5 Pklr Ctnnd1 Ppif Slpi Nfatc1 Etnk1 Prxl2c Pik3cd Vegfc Ift122 Ndnf Kif21a Ctnnal1
4930503L19Rik Hbb-y H2-L Tpm2 Cfl1 BB015879 Cenpc1 AA986715 Diras2 Psmd11 Celf1 Cep250 Tpm3 Cd55b Gsk3b Creld2 Cul5 Kcnj5 Klhl25 Sh3glb1 Cald1 Sptan1 Pdzrn3 Epcam Gucy1a1
Fuca2 Ppara BB293177 Arhgef3 Cklf Ap2a1 Ube2d-ps Slc4a3 Slc27a4 Htt Krt13 Exoc6b Rasgrp1 Ptms Ttc13 Klhl28 Etl4 Mcl1 Crk Nae1

Gene set: gata1 15895080 e12dot5 liver megakaryocyte lof mouse gpl1261 gds1316
Study: GDS1316
